Organism: Homo sapiens
Source: Enrichr library HDSigDB Human 2021
Set type: gene signatures collected for Huntington's disease research
Resource: https://www.hdinhd.org/

Genes (429):
DNLZ, ORMDL3, SRP19, NDUFB6, GNPNAT1, WARS1, NDUFA9, NUDC, SNRK, EPHX1, CAVIN1, TUBG1, ERCC6L2, TRIM34, SMC1A, VPS41, PIK3C2A, TENT4A, YTHDF1, RBMS2, REPS1, HIGD1A, DDX3Y, RPL11, ZRSR2,
CLASP1, CORO7, TMEM263, OTX2, TMEM242, FCHO2, TIFA, HMG20A, ELP3, DNAJC1, NAA16, GFM1, RPAIN, CEP97, COPS5, NSRP1, MAPK1IP1L, CHD2, TRMT112, DNAJC8, RBM42, NELFA, PNO1, ACOT2, ZNF608,
FUCA1, AFF1, SMIM12, SMO, INTS13, RPRD2, MCRS1, FUNDC2, RAB1B, DDX3X, SUPT16H, ARHGEF2, APIP, CMC4, PTPN9, CFL1, SMARCAL1, SPATA1, KIF2A, ME1, CEP68, ARID1A, UBIAD1, TCF7L1, STXBP3,
UBFD1, FOXO3, SMC5, NFIA, PBX1, TXNDC9, HSD17B7, G6PC3, COQ3, SAP25, CPEB3, DNAL4, ACO1, EXOC4, IFT43, PTS, USP1, NRXN1, SYNCRIP, SMPD3, DLST, IL2, MAP3K20, DLD, RAB22A,
TMEM135, TET2, CDC5L, GINS4, FAM120A, PSMD9, MRPL35, RCN2, ATP13A1, CA5B, SEC23IP, KLF12, RBM5, NATD1, RUFY2, ALDH3A2, GNAQ, HDAC7, SLBP, ABCB9, MIMS2, RORA, MMAA, ANKRD12, MRPL44,
CUTA, DDX41, CGRRF1, ADAM17, TMCC1, EBAG9, SAMM50, NPM1, AAK1, EMP2, TBPL1, ACOT1, MAPK14, NAT8, RAB1C, ABHD11, DENND5B, ANKZF1, WASHC2C, ARHGEF19, NOP53, ANTKMT, ENTPD1, SBF2, PSMD4,
RAB4B, TMEM179B, GAS6, DHDH, FAM50A, UBQLN2, PAG1, FBXO44, XPNPEP1, CDK4, CARHSP1, LPP, NDUFB5, WDR74, CCNH, TXNIP, MVB12A, SNHG10, BCAP31, RNF24, CCSER2, LRRC28, SARNP, USP8, RPL22,
ZFPL1, ZC3H11A, POMT1, PRPS2, ZNF318, RAB2B, VPS13D, SNAPC1, FMC1, BNIP2, ERMARD, LSM1, SNAP29, PSME3IP1, ZC3H11B, SPOP, ZNF267, MRPS6, MTCP1, WDR73, DCTN6, LAMP2, EXOC7, UCHL3, RPL22L1,
LIFR, FMC1-LUC7L2, PLEKHJ1, PIGQ, EIF2B4, AKR1B10, RPL27, COQ10B, DDX17, TATDN3, RASAL2, ITGA7, JMY, PGPEP1, HADHA, AKAP13, MRPL4, MYO1H, PRKD3, RAPGEF6, TRAPPC8, PAK1, TBCB, CLK4, CDV3,
IST1, TMCC2, KPNA3, BPIFB1, MDH2, ERAP1, CHERP, TET3, PPP6R1, HDGF, FTO, JMJD1C, CDK16, MOK, PPARA, TIMM17A, NCOA6, FASTKD2, TRPC4AP, PHF20, POLR1D, SLC39A6, SF3B5, KDM4C, BOLA3,
PLA2G6, TOMM22, CMC2, CASP3, FANCE, WASHC4, RPS20, CEND1, ZNF260, DIDO1, CHD4, NFAT5, ERP29, STMP1, RDH14, SLC35H1, POLDIP3, GATAD2B, FDFT1, EIF3CL, TP53INP2, RPGRIP1, ARX, FAM13C, XPOT,
SIRT5, OAZ2, EP300, SUCLA2, PACC1, ANKS3, SYDE1, PGS1, FBLN1, ISCA2, RABGEF1, TNRC6A, RMI1, ZNF655, SLC25A17, LRCH4, WASHC2A, ACAT1, PPM1B, SYNGR2, CLNS1A, AKR1B15, STX18, PHF3, RPS27L,
LYRM2, BRAP, TPGS2, SUPV3L1, FER, HIVEP3, PAX6, BRD4, PIGB, CDC42BPA, IFFO2, UTP23, SPSB4, RAD23A, DDX27, CPNE2, EDEM1, CCNG1, TMEM9B, MOB1B, SLC14A1, WDR81, RPL5, COASY, NOTCH3,
NTAN1, PLPP1, ZNF606, ASAP1, APC2, SGTB, LARS2, SIGMAR1, SOD3, GABPA, FBXO28, DCAF13, TMEM86A, PYURF, YIF1B, NFX1, SMAP1, RPF1, BABAM2, ZNF148, MRPS5, TRIP11, NBN, ABCC5, PIGN,
SLC30A1, TEX261, MCL1, ZBED6, ZSCAN26, ZNF827, SLC29A3, DYM, SAFB, FGF2, APOOL, LPGAT1, RBM12, RAMP2, HSD17B4, ANXA6, EFHD1, HAPLN1, FEM1A, DNMT3A, SLC9A8, NIPBL, LLGL1, INTS3, NFKBIA,
ASB7, TM9SF4, RNF170, OSBPL7, VPS25, ADPRS, HDLBP, CNPY4, TAOK3, ELP2, NDUFA6, TXNDC17, IK, MYCBP, ZRSR2P1, SRGAP1, WASHC3, ATF4, NKD1, EIF3C, MRPL57, S100A4, CLN5, ARIH1, DNPEP,
P2RX4, PER1, RPS13, E2F5, ATP5MF, CREB1, VWA8, RUNDC3A, IFIT2, ARHGAP21, RIMS2, SCFD1, LAGE3, NAT8B, NOP10, ILF3, ZNRD2, PCDH1, TBC1D20, EGLN1, POLR1E, EGFL8, BCKDK, ZFP36L2, PPP3CB,
PCDH8, NXT1, PNP, SNAPC3

Gene set: Genes Enriched In Irradiated Vs Control NSCs PMID29983386
Study: PMID:29983386
